Organism: Homo sapiens
Source: CM4AI KOLF21J CRISPRi Gene Perturbation Atlas, Harmonizome

Up-regulated genes (214):
ABCA9, ACP7, ADCYAP1, ADRB3, AIFM3, ALG11, ALOX5AP, AMN, ANXA1, AQP6, ARHGAP30, ARHGAP9, ATP6V1G3, AVPR1B, BEND2, BRMS1L, C10orf105, C11orf42, C22orf42, C5orf24, C8orf89, CARD18, CATSPER4, CBLN3, CD8A,
CDC14A, CDR2, CEACAM20, CEBPE, CHI3L2, CHRNB3, CLDN5, CLEC12A, CLEC4G, CLHC1, CLTC, CPB2, CRHBP, CSF1R, DGCR6, DLX3, DNAJA3, DNAJB4, DPM3, EID3, ENC1, ERICH1, ERP27, EVPL, EXD1,
F5, FAF1, FAF2, FAIM2, FAM216B, FAM237A, FBXO47, FGF10, FMNL2, FOXS1, FXYD5, GBP6, GGCX, GLRA3, GNRHR, GOLGA6B, GOLGA8R, GOLGB1, GPC6, GPR151, GPR179, GPRIN2, GPT, GRAP2, GSTT4,
H1-5, HAPLN1, HCRTR1, HKDC1, HLA-DQA2, ICAM4, IFIT2, IGFBP7, IL18R1, IRGM, IZUMO1, KCNA5, KCNF1, KCNN4, KCNRG, KLHL41, KLHL6, KLK3, KLK6, KLK7, LGALS2, LRRC1, LYZ, MAJIN, MARCHF9,
MBNL1, MCHR1, MMP20, MOGAT1, MPP4, MRLN, MRPL58, MTHFS, MUC21, MYH15, MYH7B, MYO1A, MYO1F, MYO1G, MYOM3, NLRP7, NME1, NOTUM, NPFFR1, NPIPB9, NTN5, NUP98, OLAH, OLIG1, OR10A4,
OR10G3, OR2AG1, OR52A5, OR52H1, OR52I2, OR56A4, PCDHA2, PDE6C, PIP4K2B, PITX1, PIWIL1, PLA2G2A, PLAAT2, PLAGL2, PPP1CA, PRDM16, PRMT7, PRR20G, PRR4, PRSS16, PRSS55, PSMD10, PVR, RAD18, RASSF10,
RHAG, RNF228, RTL9, RUFY4, SCRT1, SELP, SEMA3F, SERTAD4, SHF, SHOX, SIGLEC9, SLC17A8, SLC2A5, SLC38A8, SLC39A12, SLC39A4, SLC39A5, SLC40A1, SLC44A5, SLC6A1, SLC6A17, SLU7, SLX1A, SMARCC1, SPINK14,
SRPX2, STAP1, SUN1, SYT5, TARS2, TAS2R5, TBC1D26, TBC1D28, TBK1, TESPA1, TEX30, TEX53, TIGIT, TKTL1, TMEM183A, TMEM238L, TNFSF15, TNFSF4, TNNI1, TRAK2, TRARG1, TRIT1, TRPV5, TSPYL6, TTLL13,
UBE2L5, UNG, USP26, VANGL2, VEGFC, WFDC10B, WNT16, XPNPEP2, ZFYVE26, ZNF384, ZNF559, ZNF703, ZNF782, ZPLD1

Silenced gene: GATA5
